Miltefosine
Homo sapiens, Enrichr library LINCS L1000 Chem Pert Consensus Sigs

Set type: genes differentially expressed after treatment with a drug or compound
Resource: https://maayanlab.cloud/sigcom-lincs/#/Download

Up-regulated or higher (247):
SPON1, KRT6B, FBN1, CKS2, AKAP7, MNDA, SELENOP, GOLT1B, RBMS1, CYB5R2, PF4, LEF1, CDCA4, UBE2G2, LAMB1, TWIST1, SLC2A5, CA2, DAXX, LMO4, SPTBN1, ASPH, ISYNA1, SERPINB9, CHN1,
TGIF1, CHMP5, PCOLCE2, ARG1, YWHAB, CRIP1, SCGB1D2, GNG11, DSP, FOXC1, CANX, UCHL1, SMARCA1, TBC1D9, GATM, NME4, TESMIN, CRISP3, DUSP2, EIF2S3, OAS2, VCL, NCALD, NUDT11, GOLGA8A,
MAP2K6, CLDN1, KCNJ15, P4HA1, EFHD1, PCDH9, QDPR, OAT, STAG3, TBL1XR1, CD40, SERPINI1, SLC1A3, CALD1, SPRR2B, GLUD2, DEFA4, COL5A2, DEFB1, ARHGEF6, IFIT1, MSX1, RASA4, PDE4B, S100A8,
SLC39A14, MAP1LC3B, SLC2A3, EML4, OLFM1, CDK14, MRTFB, DUSP6, RNF141, TBX3, EGR3, FBXW7, FABP7, RGCC, TSPAN13, CLC, AHI1, ENPP2, BCL2A1, CST7, CASP2, GLUL, TNFAIP6, CXADR, POU4F1,
PAX5, ADD3, TF, DDX21, LRRN3, ALOX5, ASAP1, RAB11FIP1, GPM6B, APOLD1, ITGA6, MMP9, MX1, HMBOX1, SCGB2A2, F13A1, PLOD2, MRPS16, ISG20, PI3, TPK1, SLC1A1, VTCN1, STOM, NFIB,
HLTF, CXCL8, INSR, RGL1, S100A9, LTF, ZNF586, TSNAX, HEY1, MARCKS, COL15A1, PCLO, SKAP2, COLEC12, CNN3, TYRP1, STEAP1, HSP90AA1, RBBP4, TERF2, KCNJ2, BEX1, EZR, CD34, ALDH1A1,
ALDH5A1, PRAME, RHOH, PAPSS1, DUSP5, PTCH1, CD93, DSC3, TPD52, MAN1A1, PROM1, COQ8A, CIAO3, FGFR3, IL1R1, CSRP2, IRX5, BPHL, NT5E, IKZF1, DNAJC12, QPCT, NOSIP, ABLIM1, FCGR3B,
PFKL, UGCG, LOX, CST6, HAT1, EHD3, BPI, RCAN1, GLUD1, CEACAM8, LYN, IARS2, PCNA, AZU1, ROBO1, CXCL5, PLSCR4, RPL39L, SLC35E3, ABCC5, SDC2, IDE, CRABP2, PRKD3, FYB1,
MAP7, GPX1, RARRES1, S100A7, NFATC3, CRIP2, METRN, GJA1, KRT5, ELANE, GSN, S100A12, MYO1B, PRKCB, TENT5A, SMAD1, TMEM45A, RAB11A, ETNK1, ACSL1, NDUFV2, LY75, SLA, DCPH1, IFI44L,
SOSTDC1, WIF1, LAMP3, SPP1, TCF4, HNRNPA1, TPM2, TOM1L1, CTSV, LRBA, GOLM1, NQO1, SEMA6A, DRC9, SLC26A2, HSPA4, SLC16A6, TAF1D, P2RY14, ID4, NTS, SLC17A7

Down-regulated or lower (245):
ABCC3, ACAT2, ACOT7, ACP2, ACTG2, ADGRE5, ADGRG2, ADORA2B, AKR1C1, AKR1C2, ALOX15B, AMIGO2, AMOTL2, AOC1, ARG2, ARHGDIB, ARMCX1, ARPP19, ASS1, ATP1A1, AURKB, AXL, BAX, BCAM, BCL3,
BLVRB, BMP4, BMP7, BRINP3, BST2, C1QB, C7, CALB1, CAMK2N1, CAPG, CASP10, CBS, CCL4, CCND3, CD58, CD9, CDA, CDC20, CEACAM5, CHAC1, CHST11, CLDN7, CLTB, CNN1, COL14A1,
COL16A1, COL9A2, CREB1, CSRP1, CTSD, DACH1, DCX, DDIT3, DES, DEXI, DGKZ, DIPK1A, DPYD, E2F2, EFEMP1, ENO2, EPHB2, ERCC1, EXT1, FBP1, FBXO11, FHOD3, FUT1, FXYD1, FXYD5,
G6PD, GADD45B, GALNT6, GAS2, GDF15, GEM, GPR88, GPRC5A, GPX3, GREM1, GRK5, GSDME, GSTT1, GTF2IRD1, GUSB, HEXB, HOMER3, HOXB13, HSD17B6, HSPA8, HTRA1, IFITM1, IFRD2, IGFBP2, IGLL1,
INHBE, IRAK1, ITGA3, ITGA8, ITGB1BP1, ITM2C, JCHAIN, KCNMB1, KIF1A, KLK2, KLK3, KRT18, KRT7, L1CAM, LAMB3, LCP1, LEFTY1, LMNA, LMOD1, LPCAT1, LPIN1, LSM5, LTBP1, LYPD1, MAGEA12,
MAOA, MAPKBP1, MARK4, MAST2, MATN2, MEIS2, MFAP2, MGLL, MLPH, MMP7, MN1, MOGS, MPPED2, MSRB2, MUC5B, MYH11, MYLK, NCDN, NEFH, NID1, NKX3-1, NOTCH1, NR2F2, NR3C1, NSG1,
NTAN1, NUCB1, NUDT9, NVL, ODC1, OLFM4, OLFML2A, OPN3, ORC1, OSBPL3, OSBPL9, PACSIN3, PARP2, PBX3, PCP4, PDE10A, PDZRN4, PHLDA1, PHLDA2, PIEZO1, PIEZO2, PIK3CD, PIP4K2A, PLAC8, PLD3,
PLN, PMEPA1, PMM2, PPARG, PPP1R15A, PPP1R3C, PRR15L, PRSS8, PTGER4, PTHLH, PXDN, QPRT, REEP1, RELB, RFTN1, RGS5, RIMS3, RNF144A, RPS5, RPS6KA2, RRBP1, RTN1, RTN2, S100A11, S100P,
SCNN1A, SDC1, SFTPA2, SHB, SIDT2, SLC12A8, SLC2A1, SLC3A1, SMTN, SOCS2, SOD3, SPAG1, SRD5A1, STEAP3, SULT1A1, SUPT5H, SV2C, SYT11, TAC1, TARP, TBC1D8, TCEAL2, TCF21, TGFB1, TIMM22,
TIMP1, TJP2, TMBIM1, TMC5, TMEM158, TMEM176A, TMEM176B, TMEM87A, TNS1, TRAPPC3, TRAPPC6A, TRIB3, TSPAN15, TSPAN8, USP7, VDAC1, VEGFA, WT1, ZFPM2, ZNF232
